Organism: Homo sapiens
Source: Harmonizome dataset Carcinogenome Chemical Perturbation Carcinogenicity Signatures
Set type: small molecule perturbation
Association: gene-small molecule perturbation associations by differential expression of gene following small molecule perturbation
Measurement: gene expression by L1000 assay

Increased expression (1000):
MAMLD1, MLLT11, ABCC5, ANO10, KCNC4, ST3GAL5, STAP2, MED9, MINDY1, DFFB, BACE2, VPS28, TGFB3, GJA9, SNAI1, TEX13A, ARVCF, HTR1D, SLC28A2, FOXO4, KIT, TBX4, GHR, RPL39L, ZNF362,
CIAO3, CABP2, FAM110D, CCL2, PSORS1C1, RSU1, CLPX, ROM1, SPATA17, CCDC121, E2F2, GNAI1, TCF15, ACAD10, FBXO24, NHLH1, SLC6A5, GTF2IRD2B, PLA2R1, TUBAL3, PRSS2, KIF26B, GPR162, ADAMTS7, TRHR,
GJC2, XCR1, ASIC2, SEMA6C, KLK15, FKBP6, TTC21B, UCP3, MST1R, CABP5, PMM2, OR1E2, MMP26, MPIG6B, CCNA1, CRYBA4, CDH9, FOXE3, AIPL1, ZIC4, CAPN11, CACNA1E, PTP4A3, OR3A1, SEC14L4,
DRD4, WNT8B, KRT37, CCDC82, BEST2, LIM2, PDZD7, HRH2, EVL, CNTN6, KCNK13, MAFK, EMC10, HOXA3, NYX, GPR50, C5AR2, SIRT4, NKX2-8, NHERF4, MYOG, FOXL1, EVC, ANKRD37, LFNG,
ZSCAN2, RCVRN, OR7C2, EN2, TCP10L, RGL4, FOXD3, MAGIX, USP19, ETV3, SPINT4, CDK5R1, KIAA1614, PRX, IKZF4, GLP2R, PLD2, ADM2, GPR25, KRTAP2-3, PGK2, IRGC, FN3K, PAX4, NOX3,
PITPNM3, LHX1, SCNN1D, NPHP1, GOLGA6B, LRCH1, PLEKHH3, GABRD, BTNL3, IFNW1, SEMA7A, TEF, TAS2R9, BCL2, CRYGA, ZNF613, PRAMEF13, ACR, CHRNA10, GLI2, KCNAB3, CCDC57, PITX3, ZBTB3, TAS2R7,
HCRTR1, GRIK4, PDE6A, KRT9, UCN, B3GALT5, PPIP5K1, LRRC3, ZNF343, ZNF221, FOXH1, IFNA8, CEP41, CLDN14, FOXN1, HNF4G, SCN4A, DRD5, OPRD1, CRYBA1, KCND1, PAX8, ELL, TUBA8, JHY,
COQ8B, PLCH2, TMEM223, CRX, GRIN2D, OPN1SW, ZNF493, PCMTD2, TNFRSF13B, RNASE12, KIF24, GPR68, MMP25, GHSR, S100G, ASIC3, SHCBP1L, NR2E3, ADCY10, BMP8B, B3GALT1, TAS2R3, CTAGE1, APBB1, GPR176,
ACTN3, GEMIN8, ADAM30, MRLN, ASIC4, MTRF1L, EMX1, MROH7, GABRQ, TRPC7, ZNF510, DUSP28, MSH4, PRKCQ, PEX11A, ZNF507, APBB3, BCL2L10, AMELY, CRHR2, PRDM8, HOXD12, TRIM49B, HCN4, PLS1,
HDAC11, MYOD1, AMN, OR5I1, S1PR5, SOX14, SLC66A3, ADGB, BRSK2, LINC02854, USP29, FRMPD4, NPFF, PRKN, SLC22A13, HAVCR1, OR2J3, GNAT1, CEACAM4, CSK, ZNF234, VWA7, CCT8L2, KHDC1L, OMP,
FAM90A1, COLQ, SPO11, ZNG1A, INPP5J, CFAP68, GRK1, KRT32, TSPO2, ATXN3L, BUB1B-PAK6, DYRK3, ZBTB33, BSN, CYP2R1, GSTM5, OR7A10, RFX4, BPHL, MLNR, CACNG2, CATSPER2, WDR25, ADAMTSL2, CCDC70,
PHF14, GRK4, POU1F1, TRANK1, POU3F4, ACOXL, ZBTB44, FSCN2, RFPL1, MAP7, TBR1, LCT, ZBTB6, MAPK8IP3, MC3R, CHRNE, OR11A1, NDST3, PCDHA10, WRNIP1, MAGEC3, ACSL6, VPS53, GLRA1, GUCA1B,
EXOC6B, EFNA2, KCNH4, APLNR, PTK2B, FOXD2, OR2B2, NKX6-1, OR2W1, DRD3, DLX5, ATP8B3, MOGAT3, PBOV1, FAAP24, LRIT1, RASA4, SBSPON, CBR3, GABRA6, BRDT, KCNA10, EPHB2, KISS1, IL12A,
PAPOLB, KCNJ10, ZNF592, LINC02210-CRHR1, GSC2, MYH15, RAVER2, MROH9, POU6F1, KNL1, CPLX2, CDY1, LY6G5C, HTR1B, TXNL4B, FABP2, TBCEL, PDE6C, CYLC2, OXCT2, ZNF75D, CHRM2, TDRKH, GNG13, ANKS1B,
FGF16, CNKSR2, GNRHR, HERC3, CDADC1, CATSPERG, MAGEB1, TAC4, PURG, IFNA6, POU6F2, CDH20, ZBP1, SIGLEC15, OPRL1, KCNK7, IQSEC2, CCDC9, YIF1B, MYH4, EXD3, ICAM5, SSTR3, RAD21L1, DNTT,
TSKS, NOSIP, SPATA6L, GPR21, CIC, TIGD6, DNAAF8, SLC9A3, SLC5A2, LOC124906280, CYP2C18, ALOX12B, PIWIL1, RBMXL2, GTPBP10, HES2, SLC8B1, SH3BP5, TAAR2, NEUROG3, HTR7, DDO, SLC22A11, SLC9A2, HHLA2,
NTN1, THAP9, SCTR, IFNA5, OR2J2, TREH, KCNA2, BTG4, INPP4B, PHAF1, OR3A2, HIC1, UNC93A, TRIM10, GRIN2C, LOC100996750, FSTL4, CDPF1, CCDC134, OR7A17, RNF17, ELOA2, OR2F2, CTRL, ADTRP,
MAGEB3, RASGRF1, AMPD1, OCM2, CHRNA6, SH2D3C, NANOS3, TFDP3, TSSK1B, TAF7L, VHL, DPF3, SPACA1, PIH1D1, PKLR, PNMA3, ZBTB7C, CDH15, CCDC40, PAQR5, HTR6, CT55, NTSR1, ZNF423, GPX5,
GRIA4, CCIN, PCDHA9, CDX2, SOX30, HS3ST3B1, DKKL1, ST8SIA5, ZNF674, ABHD6, PDHA2, CCDC144A, DOT1L, SHH, UGT2B17, GLI1, PDCD1, VEZT, NLGN3, NEU2, FPGT-TNNI3K, CNGB1, CFAP43, BRINP3, FGF8,
HRH4, PROP1, FNDC8, GIPR, S1PR2, KRT3, MEP1B, OR10C1, SPICE1, OR1A2, BBC3, SSTR1, GCM2, HSFX2, OR10J1, PNLIPRP2, POU4F3, TAS2R16, PEX12, FRMD1, RPE65, NPBWR2, REM1, BCO1, UBQLN3,
MAP3K10, NDUFAF5, MUC3B, OR2H2, GFM1, UNC5B, JAK3, SHANK1, CYTH4, SLC2A4, TRMT9B, ZNF235, SLC5A12, ZBTB39, HOXB8, NPY2R, MTMR7, CLCN1, NPVF, PRMT8, MC5R, DGKQ, KCNV2, NMBR, SIGLEC8,
TMEM59L, GALR3, ZNF660-ZNF197, CELA2B, APOL5, NR5A1, OR10H2, SLC26A1, INHBC, TLE6, MGAM2, RANBP17, CYTH3, P2RY4, CMA1, KCNQ4, GPR132, KIAA0408, ZNF81, ANKRD34C, PDIA2, REEP2, CPLANE2, GPR173, PPARGC1B,
TTC22, KCNE1, PAX7, ADAM18, AMELX, SLC25A30, TRIM11, MS4A2, PRKACG, ARR3, SPIN2A, TNFSF11, PDE11A, SLC14A2, DDX4, RTEL1, OSGEPL1, GK2, PIWIL2, SLC25A31, FOXB1, CARD14, TEX12, GCNT4, MAGEB4,
GSG1, PLSCR2, PKDREJ, PRSS3, AGAP2, AIRE, HTR3B, CACNA1B, ASCL3, NOVA2, NDUFAF7, CATSPERB, TAS2R8, CCDC92, FAM135A, KIFC3, MAPK4, DRD1, GALNT8, NR3C1, MAST2, ROBO3, OTUD7B, SARDH, ZNF154,
NEUROD2, ATP2B3, ZNF407, INSRR, RGSL1, DUSP21, SLC34A1, OR3A3, ATP1B4, PCDHGA11, CYSLTR1, TAS2R13, USH2A, ZNF639, ZNF157, PPP1R2C, MYT1L, ST8SIA2, IL18BP, GNAT3, PPEF2, CRB1, CFAP46, CHRNB4, CCDC30,
MYO1A, CASQ1, ZNF471, TRPM6, DOC2B, CCDC177, TSBP1, ZNF254, DCAF4, PRR15L, CDHR5, TMEM101, PFKFB1, ANKRD7, TNP2, PLCD1, WNT3, ARSA, RAB40A, PRDM9, RHD, OR10H3, GRIN2B, ZNF391, CNTLN,
PARD6A, ACTL7B, DYRK1B, TULP1, TRPC5, PDE1B, ANKRD2, ANO2, ENTPD2, DAPK2, RUSC2, SLC5A4, CHRM5, NRL, CYSLTR2, DAO, RXFP3, MYL7, KRT35, PYGO1, GLRA3, ZP2, SLC9A5, CEND1, CRISP1,
MTA2, JPH3, NCR1, CHRND, MYO3A, CBL, SPATA1, LBX1, ALOXE3, BICRA, CWH43, BTN1A1, EXTL1, SPTA1, GUCY2F, RHCE, TP53AIP1, TCEANC2, AGBL3, KMT2D, AMHR2, MAPK11, GPR85, ZNF428, QPCTL,
BMP3, TESPA1, NPPA, CHD6, SDK2, DNAJB2, ZNF710, AANAT, MNMIP1, ZNF696, CD101, ASCL2, LTB4R, COMP, HPCAL4, GNRH2, FAM204A, SCT, CACNG1, KCNH1, RAPSN, EDDM3A, MTM1, MCHR1, OR2F1,
POU2F2, ADRA2C, TXK, PCDHB1, DOK3, OPRM1, RUNX2, CNTN1, NRIP2, CATSPERZ, BMP15, AKAP8L, AVPR2, KRTAP1-3, DGKG, SLC2A11, MYO16, GABRR2, IFNA2, FAM246A, SYCP1, IMPG1, GJA3, GPR135, CIBAR1,
ABCD2, TREX2, ZNF324B, IL19, GUCA2B, LGALS13, SLC49A3, LRRC19, CLCA1, SEMA6B, CYP2A13, NTN3, ZNF80, MSI1, MRM1, GJB4, PRSS50, EXO5, NRDE2, KRT38, TULP2, POM121, PRKCG, HDGFL3, SLC6A7,
TSSK2, ZNF440, H2BC11, ADAM21, CETN1, NFKB2, GP5, CATSPERH, TAS2R4, POU3F3, CACNA1S, NEUROG2, MYF6, MORC1, NAXE, CDX4, MSRA, ALX4, TMOD2, ACSBG2, LGSN, RNF122, ALS2CL, RIN1, PHF13,
IQCC, ASB4, SPX, LINS1, ZNF225, TRPV5, RRH, CARD8, SCRT1, P2RX3, ZNF646, GJA5, SOCS2, OGFOD2, ACRV1, CD200R1, SLC26A3, DEFB126, ADAMTS20, RAB40C, GRM2, ADRA1A, GNRH1, SEMA3D, SPAG4,
IL21, SLC24A4, IL17F, SLC6A9, SAMD4B, OMD, BMP10, NTSR2, ACKR2, ADRA1D, SGCA, FGF22, RFX1, CASS4, RLBP1, TLL2, APBA1, MAB21L1, ETV2, DBF4B, TLX2, VPS50, EDDM3B, PPIAL4H, ARHGDIG,
NECTIN1, NTNG2, MLLT1, DOK4, ART4, NPY4R2, BPY2B, OR2B6, SLC7A4, ERG, PACSIN1, CHST5, SLC35A3, SHOX, COL4A1, INPP5K, HEYL, WNT1, H4C7, ARHGEF4, RPS6KA6, KRT83, GRM1, FFAR3, RNF32,
ARHGAP4, KCNJ13, CEP135, PRDM11, MCPH1, FUT2, FUT5, GUCY1A2, TBX6, HYAL4, COL19A1, CEMP1, EFNB1, ACE, GRM7, OR1E1, SIX6, NT5M, OTOR, DLX6, PARD6B, IL10, PPARA, KRT31, PIK3R2,
IRAK4, AP4E1, IL36R, OSBPL7, IDH2, TRDN, APOA4, ODAD2, PRM2, APOBEC2, CNGA3, VENTX, FAM13C, CIITA, SLC18A3, MCF2L2, ZNF780B, SPAM1, LMO1, DNAJC28, BMP8A, PRDM13, SLITRK2, ANP32D, CAMK2B,
LYRM9, ACBD4, TLL1, FBXL8, DUX4, LYL1, GPLD1, SPTLC2, CDKL5, ANKRD40CL, CACNA1F, VDR, TPSD1, TRIM46, DET1, ADRA2B, HMX1, TEX28, SULT1B1, PRDM5, SLC13A1, OPN1MW3, FUT9, ADAM29, CNGA1,
CRYGB, LDHAL6B, LGALS12, PKD1, MASP1, ATG4A, BFSP1, GRID2, GPR45, IFNA1, GPR39, BRF1, CNKSR3, NFKBIL1, PSPN, AGBL2, OVOL1, FAAP20, ASXL3, FOXC2, RFX3, SPATA31A3, CHRNA4, NEURL1, EFHC2,
MSTN, VN1R1, GATA3, GRM6, PCDHA3, DNAH17, ZNF585B, PXDNL, GFRA4, JPH2, A4GNT, NALF1, GP6, HOXA10, CNPY4, TEX13B, CBARP, AQP6, LOXL1, SCN11A, NR6A1, GCG, NEUROD4, CDHR2, MPL

Decreased expression (1000):
RPS4Y1, GTPBP8, TIMM9, BLMH, C2CD5, PSMG1, PCBD1, PGAM4, TMEM50A, ITGAE, SLC7A5, DFFA, PUF60, STUB1, CCDC86, PCNA, DPH2, COG4, CHMP4B, ABL1, LSR, CRYZ, ETFB, TSPAN4, COG7,
HSPB1, IDH1, NIT1, DECR1, SNX6, SMNDC1, PGM1, LBR, TCERG1, PEG10, BUB1B, ENOPH1, CTSL, TIMM17B, GOLT1B, GBE1, SPAG7, ANXA7, CPSF4, MEA1, PIK3R4, SLC25A32, TM9SF2, AKR7A2, ZNF274,
ZW10, GALE, HSD17B10, LPGAT1, TRAPPC6A, DDX47, B4GAT1, CCNB1, GLOD4, PPP1CA, CCND3, CMC2, SDHB, PCID2, DDIT4, XRCC6, CBR1, TENT4A, MRTO4, TRAP1, DEK, ANAPC1, GET1, ALAS1, POGK,
TOPBP1, SLC5A6, ABCF1, MTHFD1, AURKB, PSME2, CNDP2, ENTPD6, RPN1, SCCPDH, DNMT1, NUCKS1, RNASE7, CYB5R3, ELAVL1, TES, YME1L1, MCM3, CCT5, TSPAN6, USP14, DERA, IPO4, TWF2, SCAND1,
CLIC4, BNIP3L, CDC20, CNPY3, PSMB2, PROS1, AMOTL2, KAT5, SAE1, MTX1, BLCAP, LAP3, NCAPD2, GTF2E2, MPDU1, ECH1, SSRP1, WASHC5, NT5DC2, SNRNP40, PYCR1, NISCH, NUP54, NIPSNAP1, SYPL1,
SHMT2, DDX3Y, NUP155, HMGXB4, LUC7L2, MLEC, S100A9, TOMM34, MNAT1, CSE1L, TXLNA, STX4, VAT1, RRAGA, IPO5, LSM5, SCFD1, NXT1, EXOSC10, APH1A, PRCC, PSMD8, ALOX5AP, RPIA, INSIG1,
AGL, PSMF1, TERT, CDK7, ECHS1, GFUS, COPS7B, P4HA1, PHGDH, CDK1, EXOSC8, ERCC3, NCK2, ICAM3, CARS2, BDH1, UBE2C, PNN, SMC3, SERPINH1, ASS1, ABCF3, PEX19, THOC7, UBFD1,
GLRX, UTP18, CKS1B, AP1G1, MALT1, ATF6, NUP93, FGG, TFPT, LRPAP1, USP1, DCPS, DTX4, NUP133, MRPL11, DUSP14, PLK1, PEF1, PLEKHA5, MRPL19, PMF1-BGLAP, YIPF3, PRDX5, BAMBI, SNX5,
VPS4A, HEATR1, ZFP36, MTCH1, TRIM13, SLC67A1, DSG2, LY6E, MRPL4, S100P, DNAJA3, DDX50, NUP205, EEF1E1, IFRD1, UBA2, MAGOHB, HSPE1, BRD7, FERMT2, CAPZB, PPT1, ZFR, BYSL, RND3,
SEC61G, PLIN2, SLC35B1, ATP1B1, ABCB6, GTPBP6, ITGB3BP, GINS1, AHCTF1, ZNF318, EPB41L2, ZWINT, DNM1L, PFKP, TMEM45A, TRIB3, RTN3, ABT1, PIMREG, NOL7, ABCE1, DUSP6, XPO1, BMS1, PLOD2,
ESYT1, ATP6V0B, TOMM6, HSPA4, CUTA, SPRY2, KDM5D, STX1A, TOR1A, MAIP1, TRIP6, PEX14, RFXANK, TUBB6, DYNLRB1, PYGL, SNRPA, MZT2A, BST2, PSMA3, TNPO1, PSRC1, HAT1, RYK, NUP62,
RBM15B, DDX24, SF3B2, MCFD2, MRPL9, YARS1, SEC16A, SUCLG2, SNRPC, CXADR, CDKN1B, CCT6A, ICE1, PBX3, PNO1, RRM1, UGDH, FANCG, FTH1, PSMB6, CALU, TRIB1, LASP1, PFDN2, PTPN12,
CDC16, NUP85, CCNA2, PSMC6, CLTC, OGFRL1, AZGP1, NDUFS8, USP39, KTN1, COPS4, MTRR, BIRC5, PSMB3, HRAS, UAP1, PSME1, APOH, HSPA5, DNAJC5, BNC2, CNOT7, CMTM6, WEE1, CIB1,
CNIH1, SAP30BP, AAMP, VEGFA, POLR2G, CPNE3, PCCB, CUL4A, DNAJC13, EMC8, DAAM1, CCL20, DYNC1I2, APMAP, VTN, WDR18, STIP1, HACD3, JMJD6, MAP3K4, PHLDA2, HSP90AB1, SNX17, MRPL12, POGLUT2,
ILK, PTTG1, MAGED4B, PHF10, TUFM, COA4, HACD2, ATIC, TCEA2, PTS, PIR, CHUK, GATB, ARFIP2, DDR2, SUPT16H, TBC1D10C, CSNK2A2, SPAG16, FAH, NOL11, P4HA2, RBMS1, UBA6, ASMTL,
PLOD1, PANK2, CEBPB, GFPT1, HMGCS1, NDUFS1, PMPCA, GGA2, GAREM1, M6PR, NUP153, TBCA, ZNF593, HTATSF1, ADORA2B, PSMD2, POLA2, TAF11, WAPL, TBCB, VTI1B, COPG1, CX3CL1, TRPC4AP, SCRIB,
ERC2, SEC61A1, CCNH, MYCBP2, SDC4, KRT23, IMP4, ACTN1, SLC39A14, CCT7, CIAO2B, NAE1, ACTR3, PBX1, TM7SF3, CDC25B, TRIM39-RPP21, EPHX1, GABPB1, GTF2IRD1, ASAH1, NEDD8, FOSL1, NCK1, MCM4,
EIF4G1, IGF2R, NNT, AGFG1, MED28, SLC2A6, RALB, PECR, CHD8, DPF2, TM2D1, CTSA, KARS1, PSMB8, IBTK, RAB38, RPL17-C18orf32, MTMR6, ITGAM, NOP56, SYNGAP1, FRS2, TCEAL4, LARS2, TGFBR3,
PABPN1, PTPRM, ETS1, IST1, JUN, CFDP1, PLA2G15, AHR, DIABLO, NAT10, TRMT112, DPY19L4, RBM6, CCDC59, ADAM9, TBC1D8, TMEM126B, NCAPD3, DTYMK, PPP1R26, MYL9, PHKB, PIGK, SEC24B, KPNA3,
MXRA7, RAP1GAP, PTPN6, SRRM1, CPSF7, FLOT1, TBC1D16, SNRPB, MRPS7, DDRGK1, WWC2, RBP4, NUP107, EIF1AY, USP8, HSPA9, HADH, PPP4C, POLR2I, NCAPH, C5, NDUFB2, HS2ST1, PCOLCE2, ANP32E,
LRP6, CAMK1, MRPS10, TSR2, POGLUT1, PPIB, SDC2, MCM10, AHSA1, FCHO1, NEFM, KDM1A, LONP1, CTPS1, ZNHIT6, CRIM1, NAP1L4, KIF22, AARS1, MATR3, ENY2, EDN1, COPB1, SMPD4, TMX1,
ARPC1B, EFCAB14, KAT6A, VASP, VPS72, TRIOBP, LRRC8D, IFRD2, TMEM248, RNPEP, A2M, NDEL1, CEBPA, GNG10, IARS2, RBPJ, KLHDC2, RAB3GAP1, LRRC42, ACP2, POLR1A, PRNP, PRKDC, ACSL1, MYDGF,
LRP5, CERT1, GTF3C1, ILF2, TP53BP1, PRPF31, CDK6, IFNGR1, TBPL1, LRIG1, VKORC1, SNX10, TARBP2, FOXM1, RPS6, ASCC1, TNFRSF21, EPS8, KRT18, MZT2B, FAT1, SEC23A, GINS4, WARS1, HAX1,
NACC2, PPARG, MRC1, IQGAP1, STATH, IFNAR1, GSK3B, ZNF652, PALB2, SUMF2, EDF1, DBF4, POLA1, ALDH9A1, RAB5IF, MRPS18A, GLUL, UQCR10, TBC1D4, GDE1, BUD31, SCML2, MED4, HMGN1, SLC1A5,
NELFB, PIPOX, RPS6KA3, LSM8, SEC23B, GCLC, AK4, SSB, ACOX1, PEBP1, HEATR3, ACIN1, NENF, TPX2, LYPLA1, EPB41L1, DMAC2, SNRPD2, DHX9, UCHL3, KRT8, SUCLA2, CP, CHD9NB, STOML2,
CDK2AP2, LAPTM4A, EHBP1, NUP98, GCH1, RALA, HIF1A, KCNK5, MRPL17, PAK1IP1, PEPD, IGF2BP2, COMMD1, PRPF38B, SNRPB2, PSMD7, PJA2, EIF3CL, CKLF-CMTM1, HDAC2, PCTP, DNMT3A, MPHOSPH6, NOP10, LPP,
FN3KRP, SLC4A2, HNRNPL, METTL9, MMS19, EML4, ACTN4, AGMAT, OSBPL9, CDCA8, ARPC2, LOC102724560, ASPH, ITGB5, TLE1, POLR2E, TXNRD1, MYO10, TARBP1, COPS6, SARS1, SRSF9, SGCE, KDELR2, FKBP4,
SPRY1, PRPS2, PDF, PLPBP, STK26, HDAC1, ACTR10, RBM14-RBM4, TRAK2, BEX2, SEH1L, ANXA5, GINS2, GSR, CDK5RAP2, ZCCHC8, PDHB, TMEM147, BCAP31, GTF2H4, POMP, SRMS, EAPP, PPP2R2A, P2RX5,
PRPF8, AHSG, TMSB10, NEMF, WDR83OS, RBBP4, TIPRL, SLC25A13, MRPL34, CYP1A1, RBCK1, HJURP, PTDSS1, NDUFB11, DDX56, POLR3D, YARS2, NUDC, SH3D19, LGALS3BP, MED27, GSTO1, STMN1, ATP5PD, DHX35,
AHCYL1, DYNC1H1, H1-4, RANGRF, TEAD3, KIF2C, MAD2L1, OSTM1, LOC102724594, AK6, ARF6, RPN2, PARP2, TRIM44, TRAPPC8, LAMP1, SREK1, C1QB, ACOT9, HLA-G, ALG8, ANXA8L1, PSMD3, S100A1, RABGGTB,
TPP2, PUS1, CD63, DNAJB1, NOLC1, DBR1, DHCR24, TRIM16, EBNA1BP2, LAS1L, TFRC, SMAD5, CFAP20, TCN1, RNASE6, MAGT1, OGFOD1, DPM3, HEATR6, PELO, HAMP, CHCHD3, UBE2V2, YIF1A, HNRNPH3,
PABPC1, AMPD2, TNFAIP8, PTCD3, NIBAN1, CTNNB1, DUSP11, SLC66A2, CIAPIN1, DDX19A, DNPH1, GMPPA, RRN3, RAB32, GTF2A2, TXNDC5, P4HB, H2AZ1, PTBP1, TMEM214, CGGBP1, RABEPK, GCN1, NXN, PLPP3,
BRIX1, AOX1, ATP1A4, PYGB, SLC25A11, S100A4, NDUFA3, PRMT5, SRSF2, NME1, TMEM258, NMD3, RPS17, DERL2, NQO1, XPOT, PSMC4, DHX15, ITGB2, CWF19L1, KDM3A, CXCL6, HNRNPDL, TSEN34, YBX3,
CASC3, TM9SF1, COG2, BECN1, MRPL40, CENPB, KLHDC3, SLC38A6, CDC73, PPP1R7, OSBPL1A, TOE1, MAT2A, HLA-F, DUT, THOC1, VPS45, ENO1, COPS5, CAP1, MRPS16, USP9Y, SRD5A1, LRRC40, ITPA,
PPL, ADM, PFN1, FXN, HNRNPC, INTS8, SNRPF, APOA2, CAND1, ANP32B, NFU1, PSMB4, CEMIP2, ETV5, SMIM7, CCDC6, CD2AP, BZW1, SLC25A46, CDK4, SNTB2, DENND5A, SMARCD2, TRPV2, SS18L2,
FAM20B, ARNT2, PYCARD, CDC5L, POP5, TALDO1, EMC2, CDS2, ERLIN1, SMARCC1, DPP3, TRIP10, CXCL8, MANSC1, BHMT2, PDXDC1, TEAD1, NFE2L2, APIP, RECQL, XRCC5, TUBG1, PACSIN2, NTHL1, C1QA,
PLSCR1, TRIP13, ARL6IP1, TPBG, PPP2CA, U2SURP, BTBD3, PFAS, MTX2, UTP20, LAPTM4B, RAB7A, EIF6, LYPLA1-TCEA1, MRPL3, TTC4, CSTF3, PGLS, TIMM10, ERAL1, PCYOX1, SCPEP1, MRS2, TXN2, SF3A3,
LYRM4, DHX30, URB2, GMCL1, TSKU, SKIC3, RSRC1, AHNAK2, G3BP2, SALL2, CLUH, DPYSL2, RPL19, MS4A4A, APOB, ANGPTL8, NOC3L, WTAP, CKAP5, CDT1, NRIP1, PPRC1, KDELR1, NFS1, DDX23,
GALNS, PSMB5, INTS6, PRDX4, MCM6, PDGFC, GMFB, ZMPSTE24, WDR12, TSPAN14, LAMTOR2, ARL2, CTSD, INHBE, AURKA, COTL1, MINPP1, TRMT5, PSMA5, LMAN2L, DPT, CDC25A, MT1X, EXOC5, LGMN,
MDH1, AUP1, PALM2AKAP2, PGRMC1, CDKN3, ACSF2, USP13, CIRBP, RAP2A, TMEM35B, EXT2, TUBA4A, ATXN10, COX8A, CMTR1, DDB2, CASP3, PSMA7, IFT25, SAP130, KANSL1, DHX40, GORASP2, CES1, ILKAP

Gene set: CRCGN014_HEPG2_24H:K02
2-amino-3-oxo-3h-phenoxazine-1,9-dicarboxylic acid 19.98 um perturbation at 24 h in HEPG2 (Carcinogenome)
